# Gatifloxacin-770 mg/kg in Corn Oil-Rat-Heart-5d

Organism: Rattus norvegicus
Source: Enrichr library DrugMatrix
Set type: genes differentially expressed in rat or human cells and tissues after a compound
Resource: https://ntp.niehs.nih.gov/drugmatrix/

Up-regulated or higher (269):
Tnfsf12, Ube2b, Cnot7, Myo9b, Cdc50a, Baat, Galnt2, Hip1, Camk2n1, Alcam, Adamts1, Rtn4, Pecr, Rasa1, Magt1, Dyrk2, Gpr21, Lman1, Ints13, Rbsn, Inhbe, Myadml2, Fyttd1, Rabl6, Bmpr2,
Slc4a4, Rab12, Erg, Atp2b1, Folr1, Gja1, Zfp36l1, Il6st, Papola, Daam1, Efr3a, Sertad2, Desi2, Nlgn2, Ahdc1, Mypn, Kdm5b, Cacna2d1, Clic2, Igfbp3, Chst10, Pxmp4, Eps8, Hmga2, Cul5,
Trappc5, Clcn1, Sars1, Ppp1r3c, Oxr1, Capn15, Phlda1, Gpatch8, Tcf4, Yme1l1, Msi2, Cdk19, Usp7, Qki, Adora3, Rcor1, Aoc3, Klf15, Dapk1, Rock2, Mau2, Mrpl16, Paics, Scn7a, Cyp26b1,
Cdc42, Add3, Tubb4b, Rbm25l1, Ppargc1a, Hspa5, Tnrc6a, Creg1, Eif3a, Wbp1l, Slk, Cpd, Rpp14, Pcmtd2, Palm2akap2, Synj2, Pabir1, Mmp2, Serpini2, Zdhhc20, Fitm2, Kcnk3, Depp1, Chd4, Plpp3,
Utrn, Dcn, Copz1, Efnb3, Rims1, Ccnd2, Dst, Gga3, Nt5e, Ehd4, Mrpl43, Pde4b, Ddx6, Chd7, Camk2g, Rgs5, Cd36, Bmpr1a, Zbtb7a, Stat3, Arhgef12, Hacd2, Tsc22d2, Nf1, Gapvd1,
Cldnd1, Ednrb, Penk, Nptxr, Rhoa, Trim63, Klf9, Ttc28, Abcc1, Mrps5, Sppl2a, Kmt2e, Gatad2a, Plcd1, Ankra2, Brpf1, Ldb3, Tns1, Spop, Pdpk1, Mrpl18, Prkaa2, Casq2, Glul, Clic5,
Glod5, Cavin1, Trio, Rxrg, Dusp2, Txlnb, Cxxc5, Cisd2, Selenoi, Psmd4, Pcmtd1, Hectd1, Tsc22d4, Hrg, Pgap6, Rab8b, Tsn, Top1, Tob2, Stt3b, Gnao1, Cep164, Cipc, Jade1, Pts,
Wdr37, Slc25a4, Lamp2, Pum1, Cpne3, Banf1, Hnrnpa1, Trrap, Srrm2, Socs2, Tmed7, Hipk2, Klf6, Gsk3b, Abtb2, Itm2c, PMF31, Psma4, Ybx1, Txnip, Popdc2, Utp3, Hdac5, Tacr1, Kmt5a,
Wipf1, Sgcb, Ikzf5, Mrpl45, Foxa3, Mxd4, Dnajb9, Rai14, Bach1, Homer2, Mtmr9, Irf2bpl, Mgat3, Abra, Rnf166, Fos, Lrp6, Ccnt2, Retsat, Pdlim5, Btg2, Map3k12, Ccdc86, Tnf, Ppp4r3a,
Tor1aip1, Vps51, Tnpo3, Klf4, Stx4, Inpp4b, Cblb, Cul3, Scn4a, Mylk3, P4ha1, Dusp7, Prkar2a, Mef2a, Med1, Cdh13, Mtdh, Usp2, Csde1, Clp1, Klf7, Nfib, Msl2, Anp32a, Pnpla2,
Acsl1, Ppp3ca, Faap24, Gda, Sik1, Slc7a9, Abi1, Vegfa, Ghdc, Sert1, Brd2, Pdk4, Ube2g1, Ttn, Secisbp2l, Ddx24, Hand1, Ak3, Maf

Down-regulated or lower (331):
Tmem38a Ldhb Tmed2 Fhl1 Btbd1 Mpc1 Sdhd Mtch2 Mcee Nrep Pole4 Rpl6 Atp5f1a Cisd1 Hadhb Sulf2 Calm3 Pla2g5 Atp5mc3 Bcap31 Dhrs11 Araf Scp2 Hspb6 Acadm
Gnb1 Selenof Eln Rpl29 Nek7 Hadh Actn2 Cox7a2l Hk1 Rpl10 Hspe1 Ldha Mtx2 Mybpc3 Lamb1 Tmem134 Eef1b2 Stard7 Prph Hhatl Ppfibp1 Pgam1 Pgk1 Serf2 Suclg1
Mrps16 RGD1561181 Pde4dip Rps17 Tpd52l1 Flna Fam120a Egln3 Acads Hnrnpk Zfand6 Hsbp1 Wdr83os Atp5pb Rhot1 Vdac2 Ybx3 Guk1 Gfm1 Sod1 Tspan12 Nnt Wdr1 Gypc Rps15
Ugp2 Cycs Phb2 Ndufb7 Mdh2 Aldh6a1 Slc38a2 Ndufb8 Atp5mc1 Atp5f1c Anxa5 Ppa1 Ndufa5 Psmc1 Miga2 Churc1 Oas1b Acta1 Snx3 Rps11 Tmem14c Inpp5a Trak2 Dusp3 Hopx
Akt2 Smpd1 Chpt1 Nap1l4 Slc4a3 Ndufv2 Tspan3 Dennd2b C1qbp Ltbp4 Myadm LOC100910973 Dnpep Ywhah Fkbp1a Hspa8 Ola1 Coa5 Timm17a Mrfap1 Plec Slc25a3 Vdac3 Crat Adamtsl4
Nudt4 Alas2 Mcrip2 Mrps12 Rack1 Grn Rpl32 Tppp3 Cox7b Mrpl28 Rtl8a Tpm1 Ppp1cb Hcfc1r1 Rcan2 Immt Klc1 Ndufb5 Csrp3 Apoo Cuta Tbca Fabp4 Tle5 Acaa2
Tln1 Calm2 Lrpprc Habp4 Vim Rangrf Cox6a2 Arl2bp Rbis Atp5mc2 Luc7l2 Rraga Bpnt1 Snrnp27 Mrps35 Smim7 Iqsec2 Mrps23 Rbm39 RT1-Da Eif4g2 Ndufb10 Akt1 Mims1 Chchd3
Ndufs2 LOC690109 Ndufs7 Uqcrc2 Mrpl17 Akr1a1 Myh9 Acox1 Ndufaf8 Ndufa3 Ptgr2 Cidea Slc12a7 Pacc1 Hspb8 Atp5f1d Mrpl15 Tmem50a Col6a1 Tnni3 Ltap1 Ppp2r1b Ptpn11 Afg3l2 Kiaa1191
Atp5po Gabarap Anxa1 Rps3a Micos10 Rab11a Bsg Bri3 Sparc Tgm2 Ldhal1 Ckm Ndufa10l1 Ibsp Smyd2 Arhgap21 Rnf10 Pnp Sptbn1 Hacd1 Btf3 Rhoc Idh3g Atp1b1 Nme2
Acta2 Rps10 Tmem126a Eef1g Ehd1 Tmem82 Slain2 Ran Fhl2 Dlat Cryab Mfn2 Anapc5 Pkig Tpm4 Alas1 Raly Mgp Ctbp1 Tpt1 Sub1 Kmt2b Kat2b Sdhb Col4a5
Lmcd1 Pcbp1 Kdelr2 Coq10a Zfp638 Rps8 Prdx2 Bola3 Ciapin1 Timm10 Prdx1 Dsp Dstn Arid2 Wdr13 Psmb7 Pttg1ip Echs1 Rheb Cox5a Smad5 Ppif Cd74 Rpsa Psmb3
Spink8 Acadvl C20h6orf136 Rps6 Tmem65 Gpx3 Acadl Ccdc80 Rbpms Sparcl1 Psme1 LOC685548 Sh3bgr Myl3 Col6a3 Ap2m1 Cs Cav1 Hprt1 Mmp14 Fh Psmd12 Tagln2 Gpc1 Kgd4
Pdlim1 Pcolce Oxa1l Dennd5a Itpa Fbxw5 Uqcrh Mdh1 Lamtor1 Coq7 Mlip Tnni3k Sdcbp Vegfb Rnpep Mavs Tfrc Pcca Wsb2 Samm50 G0s2 Agl Plpp7 Pkdcc Cdv3l1
Cox8b Eef2 Atp5mf Akr1b1 Selenop Igfbp5
